Gene list: demeclocycline-4267
Species: Homo sapiens
Database: Harmonizome dataset CMAP Signatures of Differentially Expressed Genes for Small Molecules
Set type: small molecule perturbation
Association: gene-small molecule associations by differential expression of gene following small molecule perturbation
Measurement: gene expression by microarray

Increased expression (96):
ZFP36L1, SMPX, LY6G6C, ITGB3, CNN1, DSPP, HSPA6, PILRA, CCL5, CD6, IPO8, ICAM1, LY6D, ARNT, SH2D1A, GPC3, ZNF549, HIF3A, NCOR2, OGFR, PTPN1, TMEM212, CACNA1I, MGAT4C, SOX2,
NRG1, SPON1, RIMBP2, ALDH6A1, OR10H1, IGHA1, GP2, DLC1, ADAM3A, EPN1, PLAG1, TRIM3, RASSF4, DUOX1, FEZ1, PLIN2, CALB2, JUND, TRA, LILRB3, CCDC198, XPNPEP1, GPX5, GNAO1, DOK4,
HSPB6, TESPA1, CDON, RNASE2, KCND3, LPAR4, SSX1, IRF4, FLI1, RGCC, GREB1L, FGF6, ABCG4, SFTPB, SLC18A1, SPRR1A, FBXW10B, KALRN, GRM4, HCFC1, SYNDIG1, CLCA1, MCF2L, PLEKHS1, MAPRE3,
CDKL1, NTN1, RABEP1, HTR1B, CD1A, TNFRSF9, KSR1, PRUNE2, CSHL1, STS, CYLC1, CD52, PTGDS, FABP3, GRK5, CARD10, TRAF3IP3, HOXB7, CPN2, NCF4, NIPAL2

Decreased expression (98):
S100A4, MBIP, ARHGAP10, ZNF273, H4C3, CDR2, PBLD, RASSF8, BEX1, XYLT2, PDP1, FGD6, REV3L, RPS14P3, GPATCH3, MGAT4A, MAGEH1, B4GALNT1, WWC2, FMO4, SPRYD7, FCGRT, TNFSF13, TESK1, DDX60,
FBXO5, FBXO46, SNX16, DDX6, TFAP4, PDZK1, SRSF11, H1-4, SFT2D2, PSKH1, ERAP2, RP2, VCPKMT, IDI2-AS1, LRRK1, TRAPPC2L, APOBEC3B, MXD3, H2AJ, OTUD3, SLC31A1, TAF15, ZNF667, ZNF529, SMPDL3A,
ABCA7, MPDU1, SERINC5, GPALPP1, ZNF10, TFB1M, C1R, MAGEA6, ZNF813, ATAD5, NAA38, RFX7, POLR1F, NABP1, NFIX, ADAM15, WDR43, CTC1, PAK6, SMG1, KCNMB4, TAF13, WDR3, CEP112, HROB,
RHBDF2, CDC73, PAIP2B, NUPR1, DNAJC17, C1orf105, PRKAB2, ZBTB3, FBXW7, MCM9, MTHFD2L, CRELD1, RRAGB, MAN2C1, FAM169A, H2AC17, SLC31A2, SMAD5, TRABD, ANAPC10, SEC61B, PLEKHA2, LGMN
